Organism: Mus musculus
Source: Enrichr library RNAseq Automatic GEO Signatures Mouse
Set type: genes differentially expressed between conditions of a GEO RNA-seq study

Up-regulated or higher (250):
2310022A10Rik, Abcb4, Abcd2, Acaa2, Acad12, Ace, Acot1, Adam8, Adamtsl5, Adss1, Afdn, Agap1, Agpat4, Ahcyl2, Ahnak2, Aifm2, Alcam, Angptl2, Angptl4, Ankrd13b, Ankrd55, Anpep, Anxa4, Anxa7, Aopep,
Apbb2, Arhgap10, Atf3, Atg13, Atp6v0d2, Axl, Bcar3, Bdh2, Bhlhe41, Bsn, Camk1, Camsap3, Caskin2, Cav1, Cav2, Ccl6, Ccl9, Cd109, Cd200r4, Cd209a, Cd300lg, Cd63, Cd68, Cd9, Cdk18,
Cerk, Cfh, Cgnl1, Clec4d, Clec7a, Clic4, Col18a1, Colgalt1, Crip1, Csf2ra, Ctsk, Ctss, Cxcl14, Cxcr4, Cyp2s1, Dagla, Dennd4c, Dhrs7, Dhrs9, Dna2, Dnajc12, Dnase1l1, Dpp7, Dusp3, Dusp9,
Eepd1, Efr3b, Emp1, Emp3, Endod1, Ephx1, Ero1b, Esyt1, F7, Fabp4, Fgfr1, Fkbp1b, Flvcr1, Frrs1, Galm, Galnt12, Gas6, Gask1b, Gla, Golm1, Got1, Gpnmb, Gpr137b, Gpr176, Gpr183,
Gprc5b, Gpx1, Gramd4, Gstt3, H2-DMb1, Hadh, Havcr2, Hlcs, Hmga1, Hmga2, Hmgcl, Ier5l, Il6st, Il7r, Inf2, Itgb7, Jag1, Jup, Kcnk13, Kcnn4, Klk1b11, L1cam, Large1, Lgals3, Lhfpl2,
Lmna, Lonrf3, Lpxn, Lratd2, Lrp12, Lsr, Mamdc2, Mamld1, Man1c1, Matk, Mdfic, Metrnl, Mfge8, Mfsd12, Mgst1, Mgst3, Mmp12, Mocos, Msra, Mtmr11, Mtss1, Myof, Naglu, Nav1, Nav2,
Nceh1, Nectin1, Nhsl3, Niban2, Nkain1, Nostrin, Notch4, Npy, Oit3, Olfm1, Osbpl3, Osbpl8, Pcp4l1, Pdgfb, Peds1, Pgm5, Phldb1, Phospho1, Pianp, Pik3cb, Pld3, Plec, Plekhm2, Plin2, Plk2,
Plp2, Plpp2, Pls3, Plxna1, Plxna2, Plxnd1, Pparg, Prkx, Prnp, Prr15, Ptpra, Ptprs, Pmp22, Rab19, Rab7b, Rai14, Rasgef1a, Rell1, Rhoc, Rhov, Rnf144b, Rnh1, Rusc2, S1pr1, Sbk1,
Sbk2, Scel, Sel1l3, Selenom, Serpinb9b, Sfxn3, Sgms1, Sh3tc1, Shisa9, Slc23a2, Slc25a13, Slc27a1, Slc35e4, Slc6a8, Snx27, Snx9, Speg, Spsb2, Sptssa, St14, Steap3, Stra6l, Stx3, Sulf2, Susd3,
Syngr1, Synj2, Syt11, Syt6, Tbc1d2, Tektip1, Timp2, Tjp2, Tle1, Tm4sf19, Tmbim1, Tmem141, Tmem144, Tmem184b, Tnfsf12, Tnfsfm13, Tusc1, Uap1l1, Unc5b, Vat1, Wdr91, Xylt1, Zbtb42, Zfand2a, Zfp608

Down-regulated or lower (250):
A630001G21Rik, Abcc4, Acp5, Acsl5, Adam23, Adgrg6, Agpat3, Aif1, Akna, Anln, Aoah, Arhgap27, Arhgap4, Arid3b, Asb2, Atad2, Atad5, B3galnt1, Batf, Bbx, BC035044, Bcl2a1b, Bcl2a1d, Bmi1, Ca13,
Cacna1g, Camkk1, Cbx5, Ccdc50, Ccl4, Ccnd2, Ccser1, Cd274, Cd2ap, Cd55, Cd69, Cd79b, Cdca2, Ceacam18, Cebpd, Cep83, Chic1, Cited1, Ckap2l, Clec4a1, Clec4a2, Clmp, Cnksr3, Cnn2, Coro2b,
Cp, Dcp2, Derl3, Dst, Dtl, Dtx2, Dusp16, Ebi3, Ehd1, Elmo1, Entpd6, Ezh2, Fam107b, Fam114a1, Fancd2, Fcrl2, Fcrl5, Fgd2, Fgf11, Fgl2, Fnbp1l, Foxm1, Foxp1, Fpr1, Fyb1,
Gm13183, Gna15, Gpr18, Gpr31b, Gramd1a, Grk2, Grm4, Gtf2i, Gtpbp4, Gxylt1, Hck, Heg1, Herpud1, Hif3a, Hivep2, Hivep3, Hk2, Ifitm7, Ighg3, Ikzf1, Incenp, Inpp4b, Ipcef1, Irak3, Itga9,
Itgal, Itsn1, Jade2, Jdp2, Kalrn, Kcnd1, Kctd12, Kif15, Kif3c, Kifc1, Knl1, Ksr1, Lancl3, Lap3, Lcp2, Limd2, Tgs1, Lrfn1, Lst1, Ly6g6f, Lyn, Magi3, Man1a, Map4k2, Marco,
Milr1, Mki67, Mras, Ms4a6b, Ms4a6c, Mtr, Myo9a, Ncaph, Nedd4, Neurl1a, Nfkbiz, Nfxl1, Nhs, Nmd3, Nme4, Otub2, P2rx1, Pald1, Pbx3, Pcdh19, Pecam1, Pfkfb3, Pgap2, Pgbd5, Pggt1b,
Phtf2, Pik3ap1, Pik3cg, Pim2, Pitpnc1, Pla2g4a, Plagl2, Pou2af3, Pou2f2, Ppfibp2, Ppic, Ppm1h, Ppp1r13b, Prex1, Prkcb, Ptp4a3, Ptprj, Ptprm, Rac2, Ralgps2, Rap1gap2, Rapgef5, Rasgrp1, Rassf10, Raver2,
Rcsd1, Rgl1, Rhoq, Ripor2, Rnf141, Rnf2, Rnf24, Rps6ka1, Rtl5, Samsn1, Sema4c, Senp6, Sla, Serp1, Spic, Sh3bp4, Sh3bp5, Siglece, Siglecf, Sipa1l1, Slc11a2, Slc16a6, Slc25a45, Slc35g1, Slc39a4,
Slc43a3, Slco4a1, Smad1, Smad3, Smc4, Snta1, Snx11, Sos1, Spag5, Spats2l, Specc1l, St7, Stard7, Stat4, Stil, Stk17b, Ston2, Suco, Susd6, Swap70, Tagap, Tet2, Tfrc, Thbs2, Tlr1,
Tmem119, Tmem176a, Tmem176b, Tnip1, Top2a, Trpm2, Tspan3, Ugcg, Ust, Vasp, Vldlr, Vti1a, Wdfy3, Wfdc17, Wwox, Zbtb4, Zc3h12a, Zc3h12c, Zdhhc13, Zdhhc6, Zfand3, Zfhx3, Zfp366, Zfp719, Zfp811

Gene set: Dysregulated Tlr7 Anemia Hemophagocytic GSE70520 1
Study: GSE70520
